Organism: Homo sapiens
Source: Enrichr library LINCS L1000 Chem Pert
Set type: genes differentially expressed after treatment with a drug or compound
Resource: https://clue.io/

Up-regulated or higher (76):
ZNF783 CD4 POU4F2 ETF1 RRAGA NRXN2 PPP6R1 SYNRG POU4F3 ZNF787 KAT7 PODNL1 MOG ZNHIT2 DENND2D DNMT1 AKAP13 ADRA1A LIMCH1 TBX10 HACL2 SNX11 NFIB GAPDH P2RY2
HLA-DRA GYG2 MAU2 TBC1D1 TAPBPL DLEC1 P2RY13 FAM234B KHDRBS3 IL22RA1 CYP2E1 LAMP2 CYP2R1 ENPP1 AOX1 CDKN1B LMO4 CGA LMX1B PRPF18 APMAP UBR7 YME1L1 CDC14B MARS1
HUNK ENDOU BNIP3 ZNF79 CD163 LHX1 CLIP1 RPAIN ZWINT ALOX5AP SOS2 LETM1 ZNHIT3 IL16 IGHMBP2 NPBWR2 DR1 ZNF10 IDS ITPR1 CXCL2 ZNHIT6 HUS1 NPRL3 ZNF33B
MPZL1

Down-regulated or lower (43):
- ELP4 (elongator acetyltransferase complex subunit 4)
- TMED10 (transmembrane p24 trafficking protein 10)
- ACSBG1 (acyl-CoA synthetase bubblegum family member 1)
- ZNF862 (zinc finger protein 862)
- E2F4 (E2F transcription factor 4)
- EVA1B (eva-1 homolog B)
- ATF4 (activating transcription factor 4)
- HSD17B11 (hydroxysteroid 17-beta dehydrogenase 11)
- H3C11 (H3 clustered histone 11)
- PRB1 (proline rich protein BstNI subfamily 1)
- ZNF287 (zinc finger protein 287)
- ZNF91 (zinc finger protein 91)
- KCNJ5 (potassium inwardly rectifying channel subfamily J member 5)
- PGRMC1 (progesterone receptor membrane component 1)
- ZNF821 (zinc finger protein 821)
- ADAP2 (ArfGAP with dual PH domains 2)
- CYP2A7 (cytochrome P450 family 2 subfamily A member 7)
- MYDGF (myeloid derived growth factor)
- CDK5RAP3 (CDK5 regulatory subunit associated protein 3)
- EEF1D (eukaryotic translation elongation factor 1 delta)
- BABAM2 (BRISC and BRCA1 A complex member 2)
- KCND2 (potassium voltage-gated channel subfamily D member 2)
- CGREF1 (cell growth regulator with EF-hand domain 1)
- ARTN (artemin)
- ZNF83 (zinc finger protein 83)
- CAPRIN2 (caprin family member 2)
- DENR (density regulated re-initiation and release factor)
- ERG (ETS transcription factor ERG)
- ADCY2 (adenylate cyclase 2)
- ABCF3 (ATP binding cassette subfamily F member 3)
- C11orf71 (chromosome 11 open reading frame 71)
- PPIL2 (peptidylprolyl isomerase like 2)
- CEP83 (centrosomal protein 83)
- RNMT (RNA guanine-7 methyltransferase)
- CLEC4M (C-type lectin domain family 4 member M)
- ESRRA (estrogen related receptor alpha)
- TLCD3A (TLC domain containing 3A)
- ATP2C1 (ATPase secretory pathway Ca2+ transporting 1)
- AKAP1 (A-kinase anchoring protein 1)
- GGA1 (golgi associated, gamma adaptin ear containing, ARF binding protein 1)
- GH1 (growth hormone 1)
- CLDN7 (claudin 7)
- ASIC2 (acid sensing ion channel subunit 2)

Gene list: CPC003 HA1E 24H-cefixime-10.0
